Set: CRCGN016_MCF10A.WT.HP_24H:G20
Species: Homo sapiens
Database: Harmonizome dataset Carcinogenome Chemical Perturbation Carcinogenicity Signatures
Description: 2-amino-5-nitrothiazole 32.1 um perturbation at 24 h in MCF10A.WT.HP (Carcinogenome)
Set type: small molecule perturbation
Association: gene-small molecule perturbation associations by differential expression of gene following small molecule perturbation
Measurement: gene expression by L1000 assay

Increased expression (15):
HMOX1, APOE, TSEN2, SLC35A1, FAM20B, AGR2, STK10, GOLGA6L9, WIF1, GET1, APOC1, RIC8B, TOR1AIP2, FPGS, GALNT11

Decreased expression (36):
CRK, TIMM9, DNAJA3, BASP1, COG2, SGK1, CNDP2, TMEM115, NAT9, IFRD2, ZNF747, KDM5C, NOP14, TENT4A, ZNF528, HSF1, EIF3I, TTLL12, PITPNA, ACAA1, JMJD4, SPRY1, MAGI1, TWNK, GTPBP3,
CARM1, PRSS58, CNN2, IP6K1, DNASE1L2, CPTP, BPHL, ZHX2, TAF4B, MYBBP1A, PAM16
